Organism: Homo sapiens
Source: Harmonizome dataset LINCS L1000 CMAP Chemical Perturbation Consensus Signatures
Set type: small molecule perturbation
Association: gene-small molecule associations by differential expression of gene following small molecule perturbation
Measurement: gene expression by L1000 assay

Increased expression (8):
TGFBR2, CMKLR1, MYO9B, RPL35, RPL8, PROP1, RAB23, IL9

Decreased expression (5):
- DNAJA3 (DnaJ heat shock protein family (Hsp40) member A3)
- P3H2 (prolyl 3-hydroxylase 2)
- TM9SF3 (transmembrane 9 superfamily member 3)
- BDNF (brain derived neurotrophic factor)
- SLC5A2 (solute carrier family 5 member 2)

Set: BRD-K03079643
